Set: Idebenone-2500 mg/kg in CMC-Rat-Liver-5d
Species: Rattus norvegicus
Database: Enrichr library DrugMatrix
Set type: genes differentially expressed in rat or human cells and tissues after a compound
Resource: https://ntp.niehs.nih.gov/drugmatrix/

Up-regulated or higher (292):
Ssr1, Ankrd13c, Ubl3, Usp33, Nipsnap1, Ptcd3, Serbp1, Kansl1l, Cth, Rreb1, Sod2, Wdr13, Hnrnpk, Ssr3, Lsm5, Ninj1, Dlat, Hif1a, Akr1d1, G3bp2, Arf4, As3mt, Mbl1, Acadl, SULT1C1,
Fabp1, Gpbp1, Gckr, Lipc, Tmed9, Rbbp6, Comt, Thrap3, Ugdh, Sec23b, Uqcrc2, Tm9sf2, Rbbp7, Dync1i2, C5l1, Ndufb11, Cdo1, Rpl39, Sult2a1, Tgoln2, Hadhb, Sec11a, Rbm10, Ppp1cb, Itprid2,
Immt, Rpsa, Aifm1, Cyp2c6, Stbd1, Mal2, Rnpc3, Acsl4, Nit2, Ahcy, Fads1, Psmb7, Glyatl2, Bri3, Ttn, Nqo1, Pcbp1, Atp5mc3, LOC120101643, Pmpca, Arl8b, Depp1, Hprt1, RGD1565157, Nme1,
Pgam1, Commd6, Cyp51, Anp32a, Slc10a1, Sc5d, Lamp1, Blzf1, Pnpt1, Asgr1, Akr1c14, Uqcrh, Abcb11, Sult1e1, Irak1, Pdcd6ip, Actl6a, Erlin1, Clk4, Clns1a, Usp18, Ebp, Rbp1, Lypla2, Abcb6,
Hp, Ltap1, Myh9, Sult1a1, Pfkfb1, Aldh6a1, Aadat, Atp5pb, Timm10, Xpc, Gk, Mgst1, Rpl6, Ldhal1, Nedd8, LOC366772, Rps10, Rnf139, Ssx2ip, Me1, Rps17, Vegfa, Rpl10, Maob, Pdia4,
Ivd, Tmed7, Nae1, Serpina10, Rab38, Tmem256, Sub1, Usp5, Gchfr, Nr1h4, Hadh, Dpp4, Calm3, Acaa2, Slc40a1, Avpr1a, Gdi2, Cox7b, Acaa1b, G6pd, Wdr11, Selenof, Rfc1, Apcs, Tbca,
Gsta3, Kdelr1, Itih4, Psma2, Osbpl9, Atp1b1, Pdk1, Rdh11, Scp2, Bckdhb, Itpa, Lypla1, Plpp5, Acadvl, Nme2, F10, LOC100125365, Haao, Aadac, Cdc50a, C2, Cdh1, C4bpb, Prdx4, Cyp2a2,
Kdelr2, Luc7l2, Rbis, Uox, Decr1, Rnf128, Rpl35a, Gjb1, Fasn, Cept1, Sod1, Snrnp25, Pnrc1, Enpep, Dnaja2, Rps20, Trpm7, Bkgd, Lyplal1, Tspan12, Vdac3, Esd, Cr1l, Gck, Ldha,
Tmem97, Mdh2, Tsku, Ddx27, Carhsp1, Ephx2, Ehhadh, Psma5, Mrps30, Alad, Rab5if, Ppp1r3c, Wapl, Mrps33, Pdia3, Tceal8, Cyb5b, Srd5a1, Cyp7a1, Echdc1, Rbm39, Eif3h, Krcc1, Nfe2l2, Prdx1,
Yipf5, Cnot10, Otc, Afg3l2, Spp2, Cmbl, Dusp11, Pebp1, Pon1, Spcs3, Hsd17b10, Calm2, Acsl3, Upb1, Eif2s1, Asgr2, Srsf11, Cyp2c22, Rack1, Cyb5a, Acly, Ppa1, Gnpnat1, Ece1, Enpp3,
Hmga2, HIAT1, Rps8, Cmpk1, Stt3b, Rnase4, Ndufa5, Apoa2, Cltc, Trappc13, Pitrm1, Hspe1, Tfam, Dpyd, Bet1, Ethe1, St3gal6, Ccl6, Ndufv2, Pfdn5, Cyp1a2, Apoc1, Grpel1, Psmb3, Nipsnap3a,
Mtarc2, Hnrnpm, Ddc, Trappc8, Serp1, Shmt2, Psmd2, Acss2, Ybx3, Washc3, Slc19a2, Txn1, Acox2, Eif4a1, Nnt, Tpt1, Vkorc1

Down-regulated or lower (308):
Abhd14b, Abhd2, Abhd8, Acsl1, Acta2, Acy1, Adh1c, Adipor2, Adora3, Adra2b, Adtrp, Auh, Ak3, Akr1a1, Alb, Amacr, Anapc11, Ang, Apoa1, Apoa5, Apoe, Atf3, Atp5f1c, Atp5f1d, Atp6v1c1,
Azgp1, Bach1, Banf1, Bnip3l, Bola1, Bsg, Btf3, Btg2, C13h1orf115, C17h6orf62-ps1, C18h18orf32, C1qb, C3, C5h1orf50, C9, Ca3, Capn15, Cavin3, Ccdc167, Ccs, Cd14, Cd302, Cd74, Cdh17, Ces1c,
Cideb, Cisd3, Clpx, Clu, Comtd1, Copb2, Cops6, Cops9, Cp, Cpb2, Cpn1, Cpq, Cpt1a, Creg1, Crym, Csrp1, Ctdsp1, Ctsf, Ctsl, Cuta, Cxcl12, Cyp2c11, Cyp2e1, Cyp3a18, Cyp3a23-3a1,
Cyp4f6, Dapk1, Dcxr, Dio1, Dnajc15, Dnajc3, Dnpep, Dusp2, Dynlt3, Eci3, Eef1b2, Eef2, Ei24, Emc3, Enpp2, Etfb, F5, Fabp7, Fam120a, Fbxo9, Fbxw5, Fcgrt, Fcna, Fetub, Fgb,
Ftcd, Fth1, G0s2, G6pc1, Gabarap, Gadd45a, Gadd45gip1, Gamt, Gars1, Gc, Gda, Ghdc, Glod5, Glul, Gnmt, Grhpr, Gsta2, Gstm1, Guk1, Gusb, Gys2, H1f0, Hacl1, Hal, Hao2,
Herpud1, Hexa, Hrg, HSD3B, Hspa5, Hspa8, Ibsp, Icam1, Insig2, Ip6k1, Isca2, Isoc2b, Itih3, Jtb, Kcna2, Khk, Klf6, Kmt2b, Laptm4b, Lcat, Lman1, LOC679725, Ltbp4, Macrod1, Manf,
Map2k5, Masp2, Med1, Mfsd2a, Mgat3, Micos10, Mif, Mmp2, Mpc1, Mpnd, Mpp1, Mpst, Mrfap1, Mrpl27, Mrpl28, Mrpl30, Mrpl41, Mrpl45, Mrps23, Mrps25, Mrps35, Mrps5, Msmo1, Msrb1, Mterf4,
Napa, Naxd, Naxe, Ndufb7, Ndufs7, Nit1, Nlgn2, Nme3, Nop53, Npc2, Nptxr, Nr1h3, Nrep, Nubp1, Osgin1, Pabir1, Pacc1, Pah, Papss2, Park7, Parp16, Pbld1, Pccb, Pck1, Pecr,
Pemt, Perp, Pet100, Pex13, Pex19, Pgap6, Pgk1, Pgrmc1, Phlda3, Pigr, Pkig, Pklr, Plg, Plpp3, Pmvk, Pnpla2, Pc, Pold4, Polr2i, Popdc2, Ppdpf, Ppp1ca, Proc, Prph, Prxl2b,
Psma4, Psmc4, Psmd3, Psmd4, Psme1, Psme2, Pts, Pttg1ip, Puf60, Pxmp4, Rab17, Rab29, Raly, Rarres2, Rdh16, Reep6, Rexo2, RGD1561181, RGD1563521, Rida, Rnaset2, Rnf130, Rpl12, Rpl32, Rps11,
Rps19, Rps3a, Rrp7a, RT1-Da, S100a16, Sar1b, Sars1, Sdf2l1, Sdf4, Selenbp1, Selenop, Serf2, Serpina3c, Serpina3m, Serpina3n, Serping1, Serpini2, Sert1, Sigmar1, Slc22a7, Slc25a25, Slc25a30, Slc27a2, Slc39a4, Slc46a1,
Slc6a13, Slpi, Smpd1, Sparc, Ssna1, Stac3, Stard10, Stmn1, Stmp1, Tacr1, Taldo1, Tm4sf4, Tmbim6, Tmem14c, Tmem150a, Tmem176a, Tmem183a, Tmt1a, Tprg1l, Tsc22d1, Tspan31, Tyrobp, Urah, Use1, Uxt,
Vps51, Vtn, Wbp1l, Wfdc2, Yipf1, Ypel3, Zfand6, Zfp36l1
